Gene set: Thymol_SW 1271
Species: Homo sapiens
Database: Harmonizome dataset Tahoe Therapeutics Tahoe 100M Perturbation Atlas
Description: Thymol perturbation in SW 1271 cell line (Tahoe Therapeutics)
Set type: drug perturbation
Association: gene-drug perturbation associations by differential expression of gene following drug perturbation
Measurement: gene expression by RNA-seq

Increased expression (100):
- FNDC3B (fibronectin type III domain containing 3B)
- IGFBP3 (insulin like growth factor binding protein 3)
- SVIL (supervillin)
- PRKCA (protein kinase C alpha)
- SH3KBP1 (SH3 domain containing kinase binding protein 1)
- CD44 (CD44 molecule (IN blood group))
- FMNL2 (formin like 2)
- ZBTB20 (zinc finger and BTB domain containing 20)
- TPT1 (tumor protein, translationally-controlled 1)
- IGF2 (insulin like growth factor 2)
- PLOD2 (procollagen-lysine,2-oxoglutarate 5-dioxygenase 2)
- ATXN1 (ataxin 1)
- DST (dystonin)
- TRIO (trio Rho guanine nucleotide exchange factor)
- NDRG1 (N-myc downstream regulated 1)
- MAP3K5 (mitogen-activated protein kinase kinase kinase 5)
- FLNB (filamin B)
- FMN1 (formin 1)
- IMMP2L (inner mitochondrial membrane peptidase subunit 2)
- ITGA2 (integrin subunit alpha 2)
- EGFR (epidermal growth factor receptor)
- DPYD (dihydropyrimidine dehydrogenase)
- PALM2AKAP2 (PALM2 and AKAP2 fusion)
- HMGA2 (high mobility group AT-hook 2)
- PBX3 (PBX homeobox 3)
- ASAP1 (ArfGAP with SH3 domain, ankyrin repeat and PH domain 1)
- KCNMA1 (potassium calcium-activated channel subfamily M alpha 1)
- TANC2 (tetratricopeptide repeat, ankyrin repeat and coiled-coil containing 2)
- ANGPTL4 (angiopoietin like 4)
- NT5E (5'-nucleotidase ecto)
- ESYT2 (extended synaptotagmin 2)
- SLC25A37 (solute carrier family 25 member 37)
- JMJD1C (jumonji domain containing 1C)
- PHLDB2 (pleckstrin homology like domain family B member 2)
- SMAD3 (SMAD family member 3)
- FTH1 (ferritin heavy chain 1)
- NEDD4 (NEDD4 E3 ubiquitin protein ligase)
- SLC38A2 (solute carrier family 38 member 2)
- ANXA2 (annexin A2)
- GPC6 (glypican 6)
- PITPNC1 (phosphatidylinositol transfer protein cytoplasmic 1)
- BICD1 (BICD cargo adaptor 1)
- WWOX (WW domain containing oxidoreductase)
- IL1RAP (interleukin 1 receptor accessory protein)
- GAPDH (glyceraldehyde-3-phosphate dehydrogenase)
- SBF2 (SET binding factor 2)
- LPP (LIM domain containing preferred translocation partner in lipoma)
- NALCN (sodium leak channel, non-selective)
- ZMYND8 (zinc finger MYND-type containing 8)
- IGF2BP3 (insulin like growth factor 2 mRNA binding protein 3)
- PMEPA1 (prostate transmembrane protein, androgen induced 1)
- RUNX1 (RUNX family transcription factor 1)
- ERO1A (endoplasmic reticulum oxidoreductase 1 alpha)
- ERRFI1 (ERBB receptor feedback inhibitor 1)
- SEMA3C (semaphorin 3C)
- KLF12 (KLF transcription factor 12)
- SPOCK1 (SPARC (osteonectin), cwcv and kazal like domains proteoglycan 1)
- MAP3K20 (mitogen-activated protein kinase kinase kinase 20)
- RANBP17 (RAN binding protein 17)
- EXOC4 (exocyst complex component 4)
- BMPR2 (bone morphogenetic protein receptor type 2)
- EXT1 (exostosin glycosyltransferase 1)
- AKAP12 (A-kinase anchoring protein 12)
- UACA (uveal autoantigen with coiled-coil domains and ankyrin repeats)
- P4HA1 (prolyl 4-hydroxylase subunit alpha 1)
- LRBA (LPS responsive beige-like anchor protein)
- STXBP1 (syntaxin binding protein 1)
- TGFBR2 (transforming growth factor beta receptor 2)
- DERA (deoxyribose-phosphate aldolase)
- NIBAN2 (niban apoptosis regulator 2)
- NR3C1 (nuclear receptor subfamily 3 group C member 1)
- SERPINE1 (serpin family E member 1)
- GPC5 (glypican 5)
- PCED1B (PC-esterase domain containing 1B)
- ERC2 (ELKS/RAB6-interacting/CAST family member 2)
- MACF1 (microtubule actin crosslinking factor 1)
- PAG1 (phosphoprotein membrane anchor with glycosphingolipid microdomains 1)
- ITGAV (integrin subunit alpha V)
- NAV3 (neuron navigator 3)
- DLGAP4 (DLG associated protein 4)
- MYO9B (myosin IXB)
- DNER (delta/notch like EGF repeat containing)
- FNDC3A (fibronectin type III domain containing 3A)
- TBC1D8 (TBC1 domain family member 8)
- USP34 (ubiquitin specific peptidase 34)
- MARK3 (microtubule affinity regulating kinase 3)
- BZW1 (basic leucine zipper and W2 domains 1)
- UGGT2 (UDP-glucose glycoprotein glucosyltransferase 2)
- IRAK2 (interleukin 1 receptor associated kinase 2)
- CD55 (CD55 molecule (Cromer blood group))
- SKIL (SKI like proto-oncogene)
- TSC22D1 (TSC22 domain family member 1)
- PATJ (PATJ crumbs cell polarity complex component)
- PHF14 (PHD finger protein 14)
- MTHFD1L (methylenetetrahydrofolate dehydrogenase (NADP+ dependent) 1 like)
- MICAL2 (microtubule associated monooxygenase, calponin and LIM domain containing 2)
- ATXN7L1 (ataxin 7 like 1)
- TMEM135 (transmembrane protein 135)
- RABGEF1 (RAB guanine nucleotide exchange factor 1)
- APBB2 (amyloid beta precursor protein binding family B member 2)

Decreased expression (100):
- PTMA (prothymosin alpha)
- GOLGA4 (golgin A4)
- HSP90AB1 (heat shock protein 90 alpha family class B member 1)
- TAF1D (TATA-box binding protein associated factor, RNA polymerase I subunit D)
- RBM39 (RNA binding motif protein 39)
- CENPF (centromere protein F)
- TPX2 (TPX2 microtubule nucleation factor)
- NPM1 (nucleophosmin 1)
- HSP90AA1 (heat shock protein 90 alpha family class A member 1)
- POLR2A (RNA polymerase II subunit A)
- HNRNPA2B1 (heterogeneous nuclear ribonucleoprotein A2/B1)
- NAP1L1 (nucleosome assembly protein 1 like 1)
- YBX3 (Y-box binding protein 3)
- PABPC1 (poly(A) binding protein cytoplasmic 1)
- TOP2A (DNA topoisomerase II alpha)
- ANLN (anillin, actin binding protein)
- HNRNPC (heterogeneous nuclear ribonucleoprotein C)
- HSPA5 (heat shock protein family A (Hsp70) member 5)
- SREK1 (splicing regulatory glutamic acid and lysine rich protein 1)
- CHD1 (chromodomain helicase DNA binding protein 1)
- NUP58 (nucleoporin 58)
- HNRNPH1 (heterogeneous nuclear ribonucleoprotein H1)
- RPS13 (ribosomal protein S13)
- MT2A (metallothionein 2A)
- SMC4 (structural maintenance of chromosomes 4)
- HNRNPA1 (heterogeneous nuclear ribonucleoprotein A1)
- NUCKS1 (nuclear casein kinase and cyclin dependent kinase substrate 1)
- FTL (ferritin light chain)
- IARS1 (isoleucyl-tRNA synthetase 1)
- RPS27A (ribosomal protein S27a)
- GNAS (GNAS complex locus)
- CKAP2 (cytoskeleton associated protein 2)
- CPNE1 (copine 1)
- PPP6R3 (protein phosphatase 6 regulatory subunit 3)
- HMGB2 (high mobility group box 2)
- RRBP1 (ribosome binding protein 1)
- CALM2 (calmodulin 2)
- RPL26 (ribosomal protein L26)
- DYNC1H1 (dynein cytoplasmic 1 heavy chain 1)
- CLTC (clathrin heavy chain)
- KIF5B (kinesin family member 5B)
- MATR3 (matrin 3)
- RPL12 (ribosomal protein L12)
- GOLGB1 (golgin B1)
- NKTR (natural killer cell triggering receptor)
- TRA2A (transformer 2 alpha homolog)
- RSRC2 (arginine and serine rich coiled-coil 2)
- HNRNPU (heterogeneous nuclear ribonucleoprotein U)
- CBFA2T2 (CBFA2/RUNX1 partner transcriptional co-repressor 2)
- MRE11 (MRE11 double strand break repair nuclease)
- SPTBN1 (spectrin beta, non-erythrocytic 1)
- APOLD1 (apolipoprotein L domain containing 1)
- RPL19 (ribosomal protein L19)
- ZNF292 (zinc finger protein 292)
- CKAP5 (cytoskeleton associated protein 5)
- KIF4A (kinesin family member 4A)
- BRD2 (bromodomain containing 2)
- PUM2 (pumilio RNA binding family member 2)
- DEK (DEK proto-oncogene)
- AHCTF1 (AT-hook containing transcription factor 1)
- ARL13B (ARF like GTPase 13B)
- COPB1 (coat protein complex I subunit beta 1)
- TAS2R14 (taste 2 receptor member 14)
- CANX (calnexin)
- TFRC (transferrin receptor)
- LDHB (lactate dehydrogenase B)
- WDR43 (WD repeat domain 43)
- AP3B1 (adaptor related protein complex 3 subunit beta 1)
- AP2B1 (adaptor related protein complex 2 subunit beta 1)
- KANSL1 (KAT8 regulatory NSL complex subunit 1)
- PHF20 (PHD finger protein 20)
- RPL37A (ribosomal protein L37a)
- IPO7 (importin 7)
- DIAPH3 (diaphanous related formin 3)
- UBR4 (ubiquitin protein ligase E3 component n-recognin 4)
- WAC (WW domain containing adaptor with coiled-coil)
- TMEM167A (transmembrane protein 167A)
- RAB1A (RAB1A, member RAS oncogene family)
- GLS2 (glutaminase 2)
- CALU (calumenin)
- DNAJC5 (DnaJ heat shock protein family (Hsp40) member C5)
- MYH9 (myosin heavy chain 9)
- RB1CC1 (RB1 inducible coiled-coil 1)
- SKIC3 (SKI3 subunit of superkiller complex)
- PDS5B (PDS5 cohesin associated factor B)
- SETD5 (SET domain containing 5)
- USP22 (ubiquitin specific peptidase 22)
- CTNNB1 (catenin beta 1)
- SET (SET nuclear proto-oncogene)
- BRD8 (bromodomain containing 8)
- EIF1 (eukaryotic translation initiation factor 1)
- VDAC1 (voltage dependent anion channel 1)
- HMMR (hyaluronan mediated motility receptor)
- NASP (nuclear autoantigenic sperm protein)
- WBP11 (WW domain binding protein 11)
- TAF7 (TATA-box binding protein associated factor 7)
- TFG (trafficking from ER to golgi regulator)
- LCORL (ligand dependent nuclear receptor corepressor like)
- RPL37 (ribosomal protein L37)
- EEF2 (eukaryotic translation elongation factor 2)
